Organism: Homo sapiens
Source: Harmonizome dataset LINCS L1000 CMAP Chemical Perturbation Consensus Signatures
Set type: small molecule perturbation
Association: gene-small molecule associations by differential expression of gene following small molecule perturbation
Measurement: gene expression by L1000 assay

Increased expression (162):
RAB6A, RRN3, CYLD, RAC1, SLTM, PIKFYVE, ZCCHC8, ZBTB5, RUBCN, ZNF318, ZC3H11A, FEM1B, TOB2, RNF38, NID2, XYLT1, ATAD2B, B4GALT3, WDR44, SEMA5A, LPIN2, FOXO3, TRIM62, ARHGEF7, KMT5B,
CDK8, SRSF11, TAF5, CDK13, KDM4C, IGF2R, ADNP2, CDH1, COL21A1, TNKS, NAV2, GARS1, YTHDC1, CNOT1, KLHDC10, EGOT, SIRT1, WIPF2, INTS6, SENP5, KCNA5, CARD9, LEPROTL1, SUCO, SYT17,
BBS9, RIPOR2, UBAP1, IGFBP1, PIK3CD, TXLNA, YARS1, RNF19B, RPS6KC1, SERINC3, MED13L, ARHGEF12, NPC1, USP12P1, THUMPD1, SETD1B, RPRD2, MAML1, SLC38A10, RBL2, CLCN3, CPEB3, ICE1, SYNE1, ITM2B,
MFAP3L, RETREG2, ZMYM2, LPGAT1, SEC16A, MKRN1, PLEKHB2, UBE4A, TBX3, TRIM24, USP48, RNF6, KAT2B, NUP50, N4BP1, USP47, TTBK2, SMARCA2, GOLGA8H, ITSN2, UBE2Z, ZNF148, PPP2R5E, ACADSB, GRAMD4,
GOLGA1, MMP9, ARHGAP1, KLHL2, BLTP1, MARK1, RNMT, NCKAP1, CKAP4, CDK19, OTUD4, UBE4B, THADA, MED23, ATF2, SCGB2A2, ADAR, EIF2AK3, FBXO28, SMURF1, DENND5A, DPF2, JARID2, NUP153, IRGQ,
SAR1A, GOLGA3, RBM15, RTN3, TXNRD1, CASC3, RPA1, ENTPD4, UBE3A, ZC3H12A, ZBTB10, YTHDF3, TBC1D4, CXCL1, SLC35A2, GABARAPL1, SOS2, CRTC3, ZNF768, SNW1, DNAJC13, ITGAM, SETD2, RAPGEF2, SEC24A,
SAFB2, ZBTB11, CEMIP2, PAPOLA, CREBBP, TBC1D10B, JAK1, TNFAIP3, PABPC1, MAPK6, RSBN1, KCTD7

Decreased expression (287):
EDC3, POLR2J2, CTTN, OSGEP, AP1S1, CAMK1D, SIVA1, NAA10, DDA1, MRPL19, TRIM25, PSMG1, HEMK2, PML, CCL1, EIF2S3, RBBP9, MRTO4, FKBP5, MRPS18A, NOL12, ELAC1, PPP5C, MRPS7, DMAC2L,
NDUFA2, ELAVL1, USE1, GNG4, RPAIN, FBXO38, CINP, RPP14, GINS4, BET1L, IMPG2, UBE2G2, EHMT1, FAM215A, TSPAN31, ROBO3, YIPF5, SAMD4B, ADPRH, OSGEPL1, ABCF2, CWF19L1, MECR, PYCR3, COA7,
NABP2, DDX51, TAF9B, NOS1, CDK4, IL10RB, RFC2, RNASEH1, COL8A1, H1-3, BTNL8, ANKFY1, CIAO1, ABI2, MPDU1, CYB5B, RRP7A, HP1BP3, ELP3, CHRNA5, TTPAL, CHMP1B, SHANK1, BMP10, NCBP2,
ABHD11, MRPS18B, NCS1, AGPAT3, RNFT1, GTF2H1, GPR39, MTERF4, AP4M1, HAUS7, FGF6, TSLIG2, GJA8, PDSS1, ELP6, PSMD8, PNO1, GFUS, SEPTIN8, TOM1L2, RWDD2B, LYRM2, SRSF10, MYCNOS, CHRNA6,
PAM16, FLNB, MRPL17, CAMK4, MRPS12, DDT, PEX16, HACD3, HMOX2, JAM2, CRYZL1, UTRN, SHH, S100A4, LGALSL, SLC35H1, GART, CSF2RA, ZNF614, RMND1, GFER, HSF2BP, ABT1, CFLAR, DBF4B,
SNX5, BPNT2, ZNF343, SOX21, ID2, BMP3, CZIB, BAD, ZNF665, UBE2D4, TEDC2, MOCS3, ERI3, ABHD17B, ZNF7, TIMM8B, CCT8L2, RAD51B, ZFYVE21, FNTB, SCNM1, RPL10, PSMA5, EPS8L3, NIPAL2,
PMS2P5, KRT83, ACP1, CDX1, TIMM10, AGPAT2, VILL, TOMM22, SPPL2B, UBL4A, DGCR6L, EPB41L4A, C19orf53, SH2D1A, GPD1, C1QBP, ZNF286A, H2AC14, GATC, PYY2, GADD45GIP1, CDC123, MALL, B3GNT3, EEF1D,
EXOC5, MLN, SNRPB, POLR2J, YY1, GLTP, HCCS, RAD51D, TRIP10, SIRPA, MAPKAP1, VAMP5, SH3TC1, AKR1C3, CARHSP1, PKD1L1-AS1, FKBP14, PMS2P3, ECHDC1, PSD4, CDC37, SRSF1, SH2D3A, ACAA2, AK2,
EPPK1, PDK1, SLC6A7, IGFLR1, MCTS1, VAPB, MST1R, MED31, ATP5PO, SNN, MAGOH, PFDN6, COQ8B, DNAJC15, RAPGEF1, GSTM1, PHKG1, LMO3, TACO1, MPV17, YAF2, PYY, ZNF430, GAMT, NT5C,
OBSCN, EXD3, ANTXR1, OSBPL7, FRMD8, GSN, RMDN1, CLASRP, DDX31, CYB561D2, TIPIN, RPL14, ZMAT3, GINS1, NIP7, BNIP1, FOXD1, GRK2, ADIPOQ, PEX2, ZNRD2, PSMC3, H2AC13, RABEP1, DEF8,
PTK6, RPP40, MRPL41, XYLB, IL2RA, AP5S1, KCTD20, CLDN18, NDUFA7, TIMP2, LAMTOR2, LILRB1, ZNF576, DCLRE1C, ST8SIA2, TMEM230, BFSP1, TMA7, EXOSC4, GRM2, PAX7, NXT1, TMEM259, TIMM13, CD99,
GRPEL1, ACOT8, GALK1, KLK15, DNAJB5, RHOC, RBBP4, INVS, CDHR5, STAT2, RABL6, IL22RA1

Set: BRD-K77108738
